Genes Up-Regulated In Expression In Retina Of 9 Wk R7E Spinocerebellar Ataxia 7 Mice GSE3634
Homo sapiens, Enrichr library HDSigDB Human 2021

Study: GSE3634
Set type: gene signatures collected for Huntington's disease research
Resource: https://www.hdinhd.org/

Genes (264):
SHROOM3, PCDHB16, ATP5MC1, GALK2, H1-0, TTYH2, PTMS, DYNLT1, ACYP2, MAGI2, RBP4, DCAF11, SIN3B, NPEPL1, CLSTN3, COPB2, SMYD5, LAMP2, TMEM185A, MTHFS, IRGM, PABPC4, RFXAP, DDHD2, PPP1R1B,
BUB1B, ZFP30, MPG, ELOVL2, CTLA4, SH3BP4, SGCE, THBS1, ELOA, ZNF704, SH3BGRL3, RNASEK, SLC25A36, PON1, PLGRKT, OGT, CR1, CCDC91, SCRN2, GLO1, MYL12B, ZDHHC2, HM13, KDM1A, NCOR2,
JAM3, PARP12, STAT3, GPR137B, CAP2, SPG21, EEF1AKMT1, TP53RK, NENF, WWOX, STX6, SEPHS1, CADM3, HIP1R, NPM3, TRIM25, RETSAT, CDC45, EPHX2, MYDGF, XBP1, DNAJC3, GNB3, RXRG, PDZD11,
SLC6A15, LIMCH1, HEXB, SLC7A4, AKR1B1, RASA2, TF, NFYA, PRDX2, FKBP11, TBXT, CNNM2, MAGED2, HMGB3, LIMD1, LPAR1, B3GAT3, AS3MT, SDSL, CKB, TLE4, LIMA1, TRPT1, CRYBG3, MTERF1,
PCDHB14, DHX32, EXTL2, B3GNT2, RAB2B, C1QL3, GGT7, TMEM35A, RGL3, FMC1-LUC7L2, CKS2, CFLAR, DOHH, KIFC3, PIGP, ITPR3, SVOP, KCTD12, SND1, ST6GALNAC5, TWF2, NRARP, HMGN5, LRRC49, UNC5C,
NAT1, CRYL1, UQCR11, WFDC12, TMEM242, TRIM21, CCKBR, UBXN1, ARL10, FTL, ZMAT5, CTSZ, BLVRB, MSRB2, COX5B, PDIA6, ISOC1, SURF4, C1QB, NUDT19, SDC2, ALPK2, TMEM38B, EXT2, AMPD2,
ERGIC3, TIAM2, ABCA1, AKR1B15, YIPF1, ETFBKMT, WDR45B, GDAP1, PDE6C, NOL12, SSR4, PMEPA1, ST3GAL3, TMED3, CDCA3, FOXP1, TMX2, CR1L, SLAMF9, IRS2, GNB4, AKR1B10, CKLF, OAZ2, PLAAT1,
FAM114A2, MAGOHB, E2F6, CHRNA5, CEMIP2, GALNT2, VPS54, APOBEC2, LY86, PITPNM2, ABHD14B, CFAP61, SERTAD1, MBOAT1, DCAF4, NEK7, CBX4, FAAP20, ATP6V1D, MBP, GDAP1L1, COX8A, BACH2, ARAP1, KCNN4,
GALNT1, UBALD2, PPIB, ZFAND3, OLFM1, E2F3, SLC40A1, ARL6IP1, SUSD4, TOR2A, SLC44A1, HMGB1, FMC1, PKD2, TSPAN13, NMNAT1, SPEG, CKAP4, APLP1, FRMD6, MYL12A, SIX6, ASPH, FGF21, TRIB1,
NOTCH1, DST, NREP, NAT2, CMTR1, MEDAG, RAB22A, CLTRN, NEURL1, DNAJC15, TCL1B, DCAF4L2, ACAA2, DHRS7, RSPH9, SEPTIN8, DCAF4L1, PRPF19, KAT2B, SMARCA1, TC2N, GOPC, PARP9, OTUD7A, AMOTL2,
AUH, ENC1, COX7C, C1QA, BZW2, INHBB, BCR, TMEM205, NCK1, LRRC61, AIP, DLAT, SCD, CLTB
